FOSL1 KO MOUSE GSE43695 CREEDSID GENE 2303
Mus musculus, Enrichr library TF Perturbations Followed by Expression

Study: GSE43695
Set type: genes differentially expressed after knockdown, knockout, mutation or overexpression of the named gene
Resource: http://www.ncbi.nlm.nih.gov/geo/

Up-regulated or higher (97):
- A2m (alpha-2-macroglobulin)
- Adam12 (ADAM metallopeptidase domain 12)
- Adamdec1 (ADAM-like, decysin 1)
- ADGRE4P
- Agr3 (anterior gradient 3)
- Alox12 (arachidonate 12-lipoxygenase)
- Ang (angiogenin, ribonuclease, RNase A family, 5)
- Apoc2 (apolipoprotein C2)
- Apoc4 (apolipoprotein C-IV)
- Asah1 (N-acylsphingosine amidohydrolase 1)
- Asprv1 (aspartic peptidase, retroviral-like 1)
- Azgp1 (alpha-2-glycoprotein 1, zinc)
- B3gnt3 (UDP-GlcNAc:betaGal beta-1,3-N-acetylglucosaminyltransferase 3)
- Ccbe1 (collagen and calcium binding EGF domains 1)
- Cd244a (CD244 molecule A)
- Cd300e (CD300E molecule)
- Cd300ld (CD300 molecule like family member d)
- Cd300lg (CD300 molecule like family member G)
- Chst4 (carbohydrate sulfotransferase 4)
- Clec4e (C-type lectin domain family 4, member e)
- Cnga2 (cyclic nucleotide gated channel alpha 2)
- Cntn1 (contactin 1)
- Col4a6 (collagen, type IV, alpha 6)
- Crnde (colorectal neoplasia differentially expressed, non-protein coding)
- Cyp26b1 (cytochrome P450, family 26, subfamily b, polypeptide 1)
- Drc12 (dynein regulatory complex subunit 12)
- Fabp7 (fatty acid binding protein 7, brain)
- Fas (Fas cell surface death receptor)
- Fmo3 (flavin containing monooxygenase 3)
- Fn1 (fibronectin 1)
- Fos (Fos proto-oncogene, AP-1 transcription factor subunit)
- Gdpd2 (glycerophosphodiester phosphodiesterase domain containing 2)
- Glp1r (glucagon-like peptide 1 receptor)
- GMCL2
- Gp9 (glycoprotein 9 platelet)
- Gpc2 (glypican 2 cerebroglycan)
- Gpnmb (glycoprotein (transmembrane) nmb)
- Gria1 (glutamate receptor, ionotropic, AMPA1 (alpha 1))
- Gzmk (granzyme K)
- Hdac9 (histone deacetylase 9)
- Htr2a (5-hydroxytryptamine (serotonin) receptor 2A)
- Il1r2 (interleukin 1 receptor, type II)
- Il36g (interleukin 36G)
- Inhbb (inhibin beta-B)
- Itga9 (integrin alpha 9)
- Krtap10-4 (keratin associated protein 10-4)
- Krtap20-2 (keratin associated protein 20-2)
- Krtap5-3 (keratin associated protein 5-3)
- Krtap5-5 (keratin associated protein 5-5)
- Lcn8 (lipocalin 8)
- Lpar2 (lysophosphatidic acid receptor 2)
- Map3k6 (mitogen-activated protein kinase kinase kinase 6)
- Meox2 (mesenchyme homeobox 2)
- Mir150 (microRNA 150)
- Mir301b (microRNA 301b)
- Myo15b (myosin XVB)
- Myrip (myosin VIIA and Rab interacting protein)
- Nptx1 (neuronal pentraxin 1)
- Nxpe2 (neurexophilin and PC-esterase domain family, member 2)
- Nxpe4 (neurexophilin and PC-esterase domain family, member 4)
- Plat (plasminogen activator, tissue)
- Plcxd3 (phosphatidylinositol-specific phospholipase C, X domain containing 3)
- Ppbp (pro-platelet basic protein)
- Ppp1r3e (protein phosphatase 1, regulatory subunit 3E)
- Prmt8 (protein arginine N-methyltransferase 8)
- Pttg1 (pituitary tumor-transforming gene 1)
- Rab6b (RAB6B, member RAS oncogene family)
- Rbp1 (retinol binding protein 1, cellular)
- Rpl10l (ribosomal protein L10-like)
- Rpl22 (ribosomal protein L22)
- Rpl26 (ribosomal protein L26)
- Rspo3 (R-spondin 3)
- S100a8 (S100 calcium binding protein A8 (calgranulin A))
- S100a9 (S100 calcium binding protein A9 (calgranulin B))
- Sctr (secretin receptor)
- Serpinb10 (serine (or cysteine) peptidase inhibitor, clade B (ovalbumin), member 10)
- Slc11a1 (solute carrier family 11 (proton-coupled divalent metal ion transporters), member 1)
- Slc25a19 (solute carrier family 25 (mitochondrial thiamine pyrophosphate carrier), member 19)
- Slc6a2 (solute carrier family 6 (neurotransmitter transporter, noradrenalin), member 2)
- Smpdl3b (sphingomyelin phosphodiesterase, acid-like 3B)
- Snora73b (small nucleolar RNA, H/ACA box 73b)
- Snord118 (small nucleolar RNA, C/D box 118)
- Sox11 (SRY (sex determining region Y)-box 11)
- Spag11b (sperm associated antigen 11B)
- TAAR3P
- Tbata (thymus, brain and testes associated)
- Tcea3 (transcription elongation factor A (SII), 3)
- Tcf21 (transcription factor 21)
- Tmeff2 (transmembrane protein with EGF-like and two follistatin-like domains 2)
- Trav12-2 (T cell receptor alpha variable 12-2)
- Trem1 (triggering receptor expressed on myeloid cells 1)
- Treml4 (triggering receptor expressed on myeloid cells-like 4)
- Tubb1 (tubulin, beta 1 class VI)
- Unc5a (unc-5 netrin receptor A)
- Vegfc (vascular endothelial growth factor C)
- Vwf (Von Willebrand factor)
- Zbtb16 (zinc finger and BTB domain containing 16)

Down-regulated or lower (216):
Tnfrsf17, Adgrg2, Cd86, Kmo, Tc2n, B3galt2, Gcsam, Myh7, Dnase1l3, Sv2c, Chrdl1, Ifi44, Clstn2, Steap4, Mzb1, Il2ra, Dnah8, Clec9a, Sfrp1, Clec10a, Vsnl1, Gp2, Cd3g, Impdh2, Havcr1,
Gpr33, Cytl1, Tnfrsf21, Muc5ac, Pamr1, Fbp1, Gbp6, Ltf, Muc5b, Veph1, Septin3, Tecrl, CMAHP, Dbp, Cldn1, Irf4, Mcub, Sycp1, Igkc, P4ha3, Pdcd4, Tex26, Gatm, Bckdhb, Cuedc1,
Bdkrb2, Apod, Il1rl1, Alpl, Snord58b, Baiap2l1, Ccr9, Pou2af1, Chst2, Haus2, Lgi2, Snca, Il1a, Gpr82, Inpp4b, Ccl11, Klrk1, Ighg3, Atp8b1, Ecm2, Abhd1, St8sia4, Elovl6, Bdkrb1, Jchain,
Ap5m1, Pcdhb9, Ocel1, Flt3, Cpn1, CLCA4, Ifi44l, Arhgap40, Atp6v0e2, Snord53, Cd200r1, P2ry10, Itgae, Klk1, Mmrn1, Cyp7b1, Reg3g, Prxl2a, H2ac4, Fabp4, Sycp3, Cxcl13, Ighm, Tnfrsf10b, Adipoq,
Klhl4, Serpinb12, Tmod4, Tspan6, Tifab, Timp1, Nnat, SAA3P, Scgb3a1, Prelid2, Clmp, Cidec, Isg15, Kcnj8, Hs6st3, Ccl8, Cfd, Ptpn4, Saa4, Ly96, Spib, Atp13a4, Grem2, Xcr1, Aif1,
Krt5, Slamf6, C3ar1, Atp10d, Ctse, Bhlha15, Derl3, Agr2, Icos, Retn, Tff2, Gbp4, Edil3, Igkj1, Adck1, Aspn, Tnip3, Orm2, Gfra2, C1qb, Itih4, Folr2, Smpx, Cd79a, Uprt,
Il12rb2, Mx2, Ociad2, Scimp, Slitrk6, Orm1, Cyp2e1, Pigr, Mest, Stil, Lin9, Ifi211, Fbp2, Mpzl2, Il2rb, Ccr4, Fam3d, Adgrg5, Nppa, Hexd, Ncr1, Alox15, Rny1, Cd4, C6,
Pianp, Klk13, Nrcam, Napb, Lacc1, Ccr8, Ccdc85a, Ccr1, Igf1, Vsig1, Guca1a, Slc28a3, Snord37, Cyp1a1, Il33, P2ry14, Mboat2, Hhip, Pi16, CLCA3P, Ms4a1, Pm20d1, Sfrp2, Zdhhc2, Wfdc12,
Alkal1, Lum, Ms4a7, Adam23, Gzma, Mir568, Chl1, Ppwd1, Ankrd55, Ccl28, Bmp4, Gpr171, Il4i1, Pde4d, Ly86, Mustn1
